Organism: Homo sapiens
Source: Harmonizome dataset LINCS L1000 CMAP Signatures of Differentially Expressed Genes for Small Molecules
Set type: small molecule perturbation
Association: gene-small molecule associations by differential expression of gene following small molecule perturbation
Measurement: gene expression by L1000 assay

Increased expression (31):
1060P11.3 A2M ANKRD10 APOA1 ARMCX2 ASRGL1 BEX1 CD74 CHI3L1 COLEC12 CPE CRABP2 CXCL14 EEF1A2 GREB1 GSTM3 HNMT NT5E PCSK1 PEG3 PNMA8A SCG2 SCGB1D2 SCGB2A1 SERPINA1
SEZ6L2 STC1 TIPARP TM4SF1 TMEM158 TUSC3

Decreased expression (44):
ALDH3A1 ATP1B1 AUTS2 C1S CAV2 CCND2 CD58 CENPU CXCL12 DAAM1 DICER1 DNAJB1 DUSP5 EFEMP1 ETV1 FZD7 GADD45B IGF1R IGKV1-5 KLF2 KLF4 MAT2A MEPCE MYO1B NIBAN1
NR2F6 PDGFA PLAGL1 PLK2 POLE2 PTGES RASA1 RGS1 RGS2 S100A7 S100P SLC27A2 TARP TCF4 TOP2A TP53BP2 UGCG WSB1 ZBTB35

Gene list: BRD-K11795542_-666_A375_6.0_h_10.0_um
